# dantrolene-3978

Organism: Homo sapiens
Source: Harmonizome dataset CMAP Signatures of Differentially Expressed Genes for Small Molecules
Set type: small molecule perturbation
Association: gene-small molecule associations by differential expression of gene following small molecule perturbation
Measurement: gene expression by microarray

Increased expression (99):
CLDN18, SNCG, SIRPA, GRM8, LYVE1, CCL24, BDKRB1, POLL, MEF2C, ABCC9, MNMIP1, CASP10, PTAFR, GLT8D2, PKNOX1, DUSP1, ART1, NPAS3, RAB40A, C4BPA, NMNAT2, CAPN2, PCNX2, PHLDA1, SLC7A8,
KALRN, KRT6B, UBA7, TMPRSS11D, FGF17, GPR15, TRIL, ITGB3, TP63, EFCAB11, ZNF711, MIER2, C3AR1, RAPGEF5, RBMS2, TAF9B, ELOA2, PCK1, ARHGAP4, SPOCK3, RGCC, AP4S1, TBC1D8, CDH11, EMX1,
ACTA1, FRMD8, PPP1R2C, CNMD, SPTBN1, FCMR, ERICH1, FRS3, TMOD1, CAMKV, CLSTN3, CHRNA2, RNASE1, MOGAT2, YWHAH-AS1, OXCT2, IZUMO4, BIRC3, PPARG, ALOX15B, HPGD, CA9, TBX1, LOXL3, CCDC7,
PRKCQ, FGFBP1, IL36RN, UBR2, LUZP4, ADAM12, RBP4, REEP2, FCGBP, ZDHHC8BP, WAS, PPP1R12B, HR, MRC2, CEMP1, LILRB2, CLEC4A, TNFRSF11B, TUBA3C, LLPH, GYPB, KHDRBS2, DRD2, KRT8

Decreased expression (97):
- A2M (alpha-2-macroglobulin)
- ACP3 (acid phosphatase 3)
- ADAMTS13 (ADAM metallopeptidase with thrombospondin type 1 motif 13)
- AHSP (alpha hemoglobin stabilizing protein)
- ARC (activity regulated cytoskeleton associated protein)
- ARHGAP45 (Rho GTPase activating protein 45)
- ARID3B (AT-rich interaction domain 3B)
- B9D2 (B9 domain containing 2)
- BRINP2 (BMP/retinoic acid inducible neural specific 2)
- CACNA1H (calcium voltage-gated channel subunit alpha1 H)
- CARTPT (CART prepropeptide)
- CCDC134 (coiled-coil domain containing 134)
- CCNK (cyclin K)
- CCNO (cyclin O)
- CD34 (CD34 molecule)
- CEACAM4 (CEA cell adhesion molecule 4)
- CEP41 (centrosomal protein 41)
- CES3 (carboxylesterase 3)
- CFHR4 (complement factor H related 4)
- CHST1 (carbohydrate sulfotransferase 1)
- CILP (cartilage intermediate layer protein)
- CLEC4E (C-type lectin domain family 4 member E)
- CMKLR2 (chemerin chemokine-like receptor 2)
- CSF1R (colony stimulating factor 1 receptor)
- CYP26A1 (cytochrome P450 family 26 subfamily A member 1)
- CYP4B1 (cytochrome P450 family 4 subfamily B member 1)
- CYP7B1 (cytochrome P450 family 7 subfamily B member 1)
- DNAH17 (dynein axonemal heavy chain 17)
- DNAJA4 (DnaJ heat shock protein family (Hsp40) member A4)
- ELAVL2 (ELAV like RNA binding protein 2)
- EMID1 (EMI domain containing 1)
- EMSY (EMSY transcriptional repressor, BRCA2 interacting)
- FAM30A (family with sequence similarity 30 member A)
- FAM76A (family with sequence similarity 76 member A)
- FBXO2 (F-box protein 2)
- FBXW7 (F-box and WD repeat domain containing 7)
- FFAR2 (free fatty acid receptor 2)
- FLJ11710
- FOXN2 (forkhead box N2)
- GABRB2 (gamma-aminobutyric acid type A receptor subunit beta2)
- GAST (gastrin)
- GATA4 (GATA binding protein 4)
- GLB1L (galactosidase beta 1 like)
- GPRC5D (G protein-coupled receptor class C group 5 member D)
- HAAO (3-hydroxyanthranilate 3,4-dioxygenase)
- HMOX1 (heme oxygenase 1)
- HTR1F (5-hydroxytryptamine receptor 1F)
- HYAL1 (hyaluronidase 1)
- HYMAI (hydatidiform mole associated and imprinted)
- INO80D (INO80 complex subunit D)
- ITGA8 (integrin subunit alpha 8)
- KCNN1 (potassium calcium-activated channel subfamily N member 1)
- KIF5A (kinesin family member 5A)
- KLF8 (KLF transcription factor 8)
- LOC100131532 (uncharacterized LOC100131532)
- LRP5L (LDL receptor related protein 5 like (pseudogene))
- LRRC15 (leucine rich repeat containing 15)
- MALL (mal, T cell differentiation protein like)
- MFGE8 (milk fat globule EGF and factor V/VIII domain containing)
- MPP3 (MAGUK p55 scaffold protein 3)
- MX1 (MX dynamin like GTPase 1)
- NHERF2 (NHERF family PDZ scaffold protein 2)
- NLRX1 (NLR family member X1)
- NME5 (NME/NM23 family member 5)
- NSUN6 (NOP2/Sun RNA methyltransferase 6)
- OPA3 (outer mitochondrial membrane lipid metabolism regulator OPA3)
- PMCHL1 (pro-melanin concentrating hormone like 1 (pseudogene))
- PRKG2 (protein kinase cGMP-dependent 2)
- PYHIN1 (pyrin and HIN domain family member 1)
- RAB40AL (RAB40A like)
- RAB40C (RAB40C, member RAS oncogene family)
- RIN1 (Ras and Rab interactor 1)
- RND1 (Rho family GTPase 1)
- RNF122 (ring finger protein 122)
- RPH3A (rabphilin 3A)
- RSPH14 (radial spoke head 14 homolog)
- RUSC2 (RUN and SH3 domain containing 2)
- SAG (S-antigen visual arrestin)
- SEMA6D (semaphorin 6D)
- SERPINF1 (serpin family F member 1)
- SERPINI2 (serpin family I member 2)
- SLC10A1 (solute carrier family 10 member 1)
- SLC35G2 (solute carrier family 35 member G2)
- SLC68A1 (solute carrier family 68 member 1)
- SLC9A2 (solute carrier family 9 member A2)
- SP4 (Sp4 transcription factor)
- SRPX (sushi repeat containing protein X-linked)
- STAC (SH3 and cysteine rich domain)
- SULT1B1 (sulfotransferase family 1B member 1)
- TG (thyroglobulin)
- TGFBR1 (transforming growth factor beta receptor 1)
- THBS3 (thrombospondin 3)
- TLR1 (toll like receptor 1)
- ZNF112 (zinc finger protein 112)
- ZNF155 (zinc finger protein 155)
- ZNF343 (zinc finger protein 343)
- ZNF484 (zinc finger protein 484)
